Organism: Rattus norvegicus
Source: Enrichr library DrugMatrix
Set type: genes differentially expressed in rat or human cells and tissues after a compound
Resource: https://ntp.niehs.nih.gov/drugmatrix/

Up-regulated or higher (309):
Pfdn1, Akr7a3, Smad5, Anapc5, Cyp2e1, Mgmt, Ces1e, Hnrnpf, Taldo1, Glyatl2, Tmem97, Eef1g, Nme1, Alad, Psat1, Psma1, Cycs, Mlec, Lage3, Gclm, Fen1, Fabp1, Dcakd, Eif4g2, Akr1a1,
LOC685548, Apoc1, Rpl10, Mal2, Cisd3, Ndufb5, Psmd2, Tpt1, Fads1, Shmt2, Sigmar1, Nme2, Creg1, Micos10, Atp5mc2, Scarb1, Acy1, Atp5po, Psmg1, Eif3h, Calm2, Rpl12, RGD1564906, Haus7, Rpl6,
Galnt11, Kank1, Acsm2, Ces1c, P4hb, Pgrmc2, Me1, Cpt1a, Pacc1, Sdcbp, Adh4, Nsdhl, Tcea3, Prodh2, Prc1, Dazap1, Hp, Rpl23, Cks2, Stmn1, Tceal9, Mrto4, Cavin3, LOC120102456, Gc,
Srrm2, Eef2, Hmgcs1, Rps11, Hadhb, Acox1, Mif, Psma2, Slc48a1, Mmp14, Acat1, Adh1c, Tent2, Adss2, Fkbp1a, Pklr, Ran, Hmgb2, Nqo1, Spc25, Dnajc9, Eef1b2, Eif2s1, Psmb10, Gpnmb,
Slc25a10, Dars1, Mrpl18, Mrpl41, Cyp51, Hacd2, Ncln, Rps3a, Rps15, Ybx1, Swi5, Haao, Acaa1b, Slc25a3, Fam111a, Rpl32, Rheb, Son, C1qbp, Fbp1, Orm1, Sod1, Tubb5, Eci3, Atp5pb,
Hnrnpa1, Psmc4, Babam2, Mrpl27, Esd, Hsd17b12, Cpn1, Haus4, Tmem14c, Rbbp7, Mrps12, Psmb7, Racgap1, Lig1, Slc22a1, Tmem126a, Bpnt1, Atp5f1d, Emc3, Rps5, Kntc1, Cldn3, Epcam, Pgk1, Rack1,
Wbp2, Cyb5a, Nedd8, Atp5mc1, Slc37a4, Adi1, Ak3, Rrm1, Retsat, Tubb4b, Ugdh, Aox1, Lrpprc, Prps1, UGT1A6, Wdr18, Gstt3, Tmpo, Osgin1, Prdx2, Prph, Psma6, Timm23, Ldha, Fth1,
Timm8a1, Erp29, Nr1h4, Btf3, Selenbp1, Cox7b, Ndufaf8, Ugt2b15, Hprt1, Apoe, Sdhd, Nudt7, Mki67, Psmb3, Ccna2, Sccpdh, Hmgn3, Dctpp1, Copa, Ywhah, Calm3, Psmd6, Ybx3, Snw1, Atp5f1c,
Copb2, Rpl39, Pts, Pdia3, Slc27a2, Pgrmc1, Pon1, Rpl29, Aurkb, RGD1561181, Cfl1, Pcna, Ndufa3, Bola3, Hikeshi, Dek, Gsr, Hmgn1, Ptgr1, Cenpt, Suclg1, Ppa1, Samm50, Rps20, Prim1,
Gstp1, Cdk1, Gclc, Selenow, Mbd3, Gsta2, Cd63, Apoo, Ndufb10, Ephx2, Cox5a, Clpx, Psmc1, Rpl21, Gstm1, Gsta3, Tuba1b, Immt, Tcp1, Spc24, Vps29, Fgf2, Cuta, Rdh16, Hspe1, Slc25a20,
Cdc42, Arhgap11a, Mgst1, Fbxo9, Rps8, G0s2, Rps10, Gars1, Rpsa, Cyp3a23-3a1, Vdac2, Apoa2, Txn1, Sult1b1, Crat, Tmt1a, Xylb, Mrfap1, Acox2, Rps6, Ugp2, Rpl10a, Vdac3, Ctsc, Ehhadh,
Ldhal1, Napa, Srsf5, Phb2, Mrpl17, Wdr83os, Hpn, Acaa2, Pgam1, Ebpl, Ibsp, Npm1, Hmmr, Fam162a, Cdca8, Cdkn2c, Akr1d1, Decr1, Snrpel1, Canx, Reep6, Timm21, Coa5, Abcb6, Eif3g,
Kifc1, Ephx1, Fh, Ubl4a, Psme2, Abcc3, Rab11a, Prdx1

Down-regulated or lower (291):
Abcb11, Abhd2, Acad8, Acadm, Acadvl, Acly, Acp2, Acsl1, Acss2, Adhfe1, Adora3, Adprs, Adtrp, Auh, Akr1c14, Alb, Alcam, Aldh3a2, Aldh6a1, Amacr, Ammecr1l, Anapc11, Ang, Ankrd13c, Apcs,
Apoa1, Apoa5, As3mt, Asgr1, Asgr2, Aspg, Tat, Atp5f1a, Atp5mc3, Atp5mf, Atp6v0b, Avpr1a, Azgp1, Baat, Bckdhb, C13h1orf115, C1qa, C1qc, C1s, C2, C3, C4bpa, C9, Ca3, Ccdc126,
Ccl6, Cd302, Cd74, Cdc50a, Cdo1, Cfi, Churc1, Cisd1, Clec4f, Clk4, Clp1, Cmbl, Cmpk1, Comt, Cp, Cpb2, Cpq, Crem, Csrp1, Cth, Ctsf, Ctsl, Cxcl12, Cyp1a2, Cyp2a2,
Cyp2c11, Cyp2c22, Cyp2c6, Cyp2f4, Cyp3a18, Cyp7a1, Dab2ip, Dapk1, Dcxr, Depp1, Derl1, Dgat2, Diaph1, Dio1, Dmgdh, Dnaja2, Dnase1l3, Uox, Dpyd, Ebp, Echdc2, Eif4a1, Eif5, Enpep, Erlin1,
F10, Fabp7, Fahd2a, Fasn, Fcna, Fetub, Fgf9, Fmo5, Fndc3a, Ftcd, G6pc1, Gamt, Gbe1, Gchfr, Ghdc, Gjb1, Glod5, Gls2, Glul, Gnmt, Grhpr, Gusb, Hacl1, Hadh, Hao2,
Helz2, Hexa, Hhex, HIAT1, Hmga2, Hrg, Hsd17b6, HSD3B, Hspa5, Hspa8, Htra1, Icam1, Inhbe, Inmt, Insig2, Irf2bpl, Isca2, Itih3, Itih4, Kctd6, Khk, Pnp, Kmo, Kynu, Lamp2,
Lamtor2, Lcat, Lhpp, Lias, Lipc, Lrp1, Manf, Map2k5, Marchf6, Mat1a, Mbl1, Mgat4b, Mpc1, Mpnd, Mrpl16, Mrpl43, Msmo1, Msrb1, Mst1, Mxd4, Nap1l4, Naxd, Ndfip1, Ndufa5, Ndufb11,
Nfib, Nit2, Nlgn2, Nme3, Npc2, Nptxr, Nrbp2, Nrep, Oaf, Oas1k, Os9, Pabir1, Pah, Papss2, Pck1, Pdia5, Pecr, Pemt, Pigr, Pitpnb, Pkdcc, Plbd1, Plbd2, Plg, Pmvk,
Pc, Pon2, Popdc2, Prdx4, Prodh1, Psmb4, Psmc2, Pttg1ip, Pxmp2, Pyroxd2, Qprt, Rab29, Rarres2, Rbp1, Reln, RGD1309362, RGD1565157, RGD1565889, Rida, Rnase4, Rps17, Sar1b, Sc5d, Scp2, Sdc2,
Sdf4, Sdhb, Sec23b, Selenof, Selenop, Serpina10, Serpina11, Serpina3c, Serpina3m, Serpina3n, Serpind1, Serping1, Slc19a2, Slc22a7, Slc25a25, Slc25a30, Slc66a2, Slco2b1, Smagp, Smim14, Spp2, Srd5a1, Ssx2ip, St3gal6, Stac3,
Stard10, Sult1a1, SULT1C1, Sult1e1, Sult2a1, Tacr1, Tars1, Tbca, Tgoln2, Thap3, Timm10, Tm4sf4, Tmed7, Tmed9, Tmem150a, Tmem176a, Tmem205, Tmem256, Tmem50a, Tob2, Tsku, Tspan12, Ttc13, Txnip, Uba2,
Ube2b, Ubl3, Upb1, Uqcrh, Use1, Uso1, Usp18, Vegfa, Vkorc1, Vps51, Vtn, Wfdc2, Yipf1, Yrdc, Zfand6, Zfp36l1

Gene list: Ticrynafen-570 mg/kg in CMC-Rat-Liver-1d
